GTF2IRD2B
Homo sapiens, CM4AI KOLF21J CRISPRi Gene Perturbation Atlas, Harmonizome

Up-regulated genes (217):
RBM48, OR2A25, NCAPG2, SPRR2F, P2RY2, VN1R2, BPIFC, LRRTM4, HLX, HLA-DMB, WNT7B, XAF1, SCN2A, APOD, OAS2, SRD5A2, TMEM236, GNGT2, AKR1B15, DENND2A, FCRL2, MS4A4A, CSNK2A3, ZBED3, NEMF,
FBLL1, TBPL2, FMOD, ADAT3, FOXR1, ASB5, ADGRF5, ZNF80, SMIM32, FAM156B, DRD4, AMIGO1, DGAT2L6, RFPL3, ETV3L, UBE2G1, GPR85, CHRM4, CPEB4, CALHM5, NAP1L4, ATG101, SELE, SLC51B, TRIM15,
ETFBKMT, VPREB3, C19orf44, FGL2, SLC15A5, MAP2K5, TOR3A, OR56B1, SP100, ANGPTL5, TPPP3, IFITM5, CIBAR2, NPL, TEX29, SIX6, PIBF1, SPRED3, GRIN2A, CHGA, CYP1A1, ROM1, HHLA2, RPS21, TYRP1,
GUCA1C, MT1HL1, RSPH6A, SPDYC, CEACAM20, EZR, ABCC11, DNAJC11, GPT, TRIM75, ULBP1, NR4A3, ASTL, OR2L2, SNX18, KCNJ9, PCDHB11, CHST6, WNT11, TNFSF18, UNC119B, CXCL13, TMED8, MPO, CACNG2,
ZFP82, CST1, KRT80, MRPL53, ADCY4, VOPP1, CCL20, PSAPL1, FCMR, GPR55, PHACTR3, NR1H4, CYP27B1, IL12A, CCL27, TRPC5OS, BTBD8, IL9R, PCDHGA5, NMBR, CIMAP1B, SLC22A7, TMIGD1, DPF3, SERPINC1,
DNAJC22, CYP3A4, LYVE1, CALHM4, MROH2B, FETUB, CIMIP5, GUCY2D, TREM1, PLEKHS1, ERICH2, OR2A1, SERPINB4, ANKRD60, CCDC78, GALP, C17orf114, DDX11, MUC19, RHOJ, POU2F2, MR1, APOBR, GFRAL, GFRA2,
PAGE4, TBX18, SLC25A28, SBSN, CFAP276, PRSS54, DNASE1L2, FOXP3, SERPINB10, CLEC9A, CLEC18C, C22orf42, THEMIS, IL4, APOA2, ZNF467, LCT, IGIP, ZGPAT, PCDHGA3, GBP1, HPX, LPO, ZNF441, STPG3,
PRR18, IL17B, MAP3K9, RNF38, TH, REG1A, MSN, SGF29, H2BW2, WNT10B, ZNF534, DENND4A, OOSP1, TLR8, HNRNPR, KCNK4, APOL5, TDRD9, GPR149, USPL1, TCAP, NHLRC1, IGFL3, LOXL3, C18orf32,
RXFP4, LRRC24, NAPSA, SPRR1B, CYP3A43, DEFB109B, ARSH, CRYBB2, SLC22A9, ACE2, KY, C19orf67, OR3A1, CD48, CTXN1, IL17REL, SERPINB7
